Organism: Homo sapiens
Source: Harmonizome dataset LINCS L1000 CMAP Chemical Perturbation Consensus Signatures
Set type: small molecule perturbation
Association: gene-small molecule associations by differential expression of gene following small molecule perturbation
Measurement: gene expression by L1000 assay

Increased expression (29):
H2BC15, PWP1, ZNF556, GYPE, PCDHA5, MBNL2, PLAAT3, EXOSC1, DCUN1D4, FXYD1, PTH, ATP1B4, RAD52, TBXT, ERBB2, GPRC5D, SDAD1, SERTAD2, ASMT, KHSRP, MAGEA4, IL5, SRCAP, SUV39H2, GHRH,
ITFG1, ACOX1, LRP6, CHRNG

Decreased expression (21):
ACAA1, STAT5B, ATF7, MYD88, GORASP1, RBM15B, HPSE2, HS3ST3A1, SPHK2, RAMP3, GRB7, MPPED2, CCDC33, SNX1, FBXL12, CYTH2, OGG1, CHRNA3, PTPRG, ZNF134, CLTA

Set: BRD-K11095531
